# CYP2D7

Organism: Homo sapiens
Source: Harmonizome dataset LINCS L1000 CMAP CRISPR Knockout Consensus Signatures
Set type: gene perturbation
Association: gene-gene associations by differential expression of gene A following perturbation of gene B
Measurement: gene expression by L1000 assay

cytochrome P450 family 2 subfamily D member 7 (gene/pseudogene) (NCBI Entrez Gene Database, 1564)

Increased expression (250):
SSBP2, RNASE1, CPA3, AKR1C3, NES, FGFR3, SELENOP, LTF, TRIM29, MAP7, NEFH, ENPP2, HPGD, BASP1, NEBL, KRT6A, DHRS11, CNN3, XPO7, KRT13, S100P, ID1, CYP4B1, CETN2, THBD,
TSPAN7, ID4, COCH, FIS1, JCHAIN, CHN1, FXYD3, CXCL14, IFI27, ALOX5AP, KAZN, CRELD2, FCGBP, SLC39A4, KRT5, GJA1, COLEC12, MALL, MAP2K6, SRC, CD59, DEPP1, PRG2, LIMCH1, SFN,
FXYD1, PCOLCE, PEG10, ID3, PLPP3, PPP1R3C, GUCY1B1, AQP1, PLK1, STK26, PLAT, PCOLCE2, IGFBP2, EFNB2, QDPR, ANOS1, CLC, CXCL13, HEY1, HERPUD1, OLFM4, ADAMDEC1, ABCG2, CLU, ADIRF,
RALB, LAMP3, GRIA2, KRT15, GARS1, KRT6B, LYPLA1, SRGN, IMPDH2, ACACA, VWF, ERG, KCNJ2, PMP22, CYBRD1, PBX1, HSPB1, TM4SF1, S100A9, PRAME, NME4, FABP5, FAR2, SAMSN1, NDNF,
ADGRL2, PSMD10, KIFAP3, APOBEC3B, TBX3, SPTBN1, ST3GAL5, DNASE1L3, MS4A3, TUBB2A, TNNT1, CASC3, TMEM131L, C1QA, SIK1, CSTA, RPS5, GLUD1, FAM107A, PLS3, TOX, STOM, KRT16, SPRED2, NIPSNAP1,
LYPD3, GPRC5A, PIR, ADGRF5, RBX1, COL21A1, IGFBP4, TBX2, TPSAB1, PCK1, NDRG1, MAOA, MB, SUMO3, TCIM, PTGDS, SLC22A4, LAMC1, GPX2, CLDN8, SEMA4A, DRC9, SCARA3, CDC42EP4, CD93,
SLC16A5, PELI2, BACE2, IFIT1, LAGE3, MFAP2, KAT7, AKT3, SPAG6, MLF1, ACE2, TACSTD2, FGF13, SPINT2, CLIC2, HMGB2, ST6GALNAC2, TARBP1, CDH5, IMPA2, XK, LANCL1, NXT2, KRT20, DAXX,
AKR1B10, LSS, RTN2, AHNAK2, DCUN1D4, CAPNS1, TSPAN3, KRT14, SERPINI1, DUSP22, OLFML2A, ATP5MC1, CALML3, MARCKS, CSRP2, CCNA2, ITGB4, FOLR1, MMP12, SF3B3, TNS3, BCL11A, IFITM1, COA3, DRG1,
RRAS, PLTP, UQCRC2, MECOM, AKR7A2, GABRE, PART1, SELENOW, RHOH, PTPRD, ADH5, IDO1, XRCC6, TSKU, MAGI2, ANPEP, ACOX1, MTUS1, FOCAD, GPM6B, MGAM, RPA2, CRABP2, ACP6, SELL,
ICAM3, KCNN4, PDGFD, PLGRKT, STX18, EFHD1, TPX2, DAAM2, SCGB1A1, EGFL6, AOC1, TRIP10, SNRPA, PRL, KIF20A, ADCY3, TIMM17B, SLA, GPR183, CCDC85B, CCNF, RHOBTB1, BAMBI, DUT, CELSR1

Decreased expression (250):
CHAC1, EIF5A, ZNF91, ADO, HSPA1A, SLC38A1, SCG5, HS2ST1, EGR1, EIF5, DNAJA3, AMIGO2, SLC38A2, TFPI2, ANKRD11, IPO13, COL10A1, EGR2, CA2, PLAAT3, PTGER3, CLEC11A, MYBL1, THBS2, SIRPA,
BCHE, CDKN1A, PTPRE, ZNF281, FGG, FGB, ZMAT3, MMP1, NPY1R, RABGGTB, C3, NPTX1, ABCC3, MMP7, CCND2, DHRS2, PLAU, CSK, RGS4, CLDN1, PIK3CD, FILIP1L, SLC20A1, DEGS1, GREM1,
CAPN2, INHBA, G0S2, SLC35D1, HELLS, MICAL2, CALCA, MCM2, TMEM259, EGR3, GOLGA8A, FN1, TIGAR, NOTCH2NLA, ZNF160, RORA, FYB1, FHL2, DUSP6, ATP8B1, PPFIA1, TRIM22, LOXL1, HACD2, NEAT1,
SERINC5, AKIRIN1, CITED2, NBPF10, TGFA, PTK2B, RAB5IF, HSPA6, BRD2, C7, RBM26, LINC00623, MCL1, FAM120A, HAUS2, DUSP4, PPIF, MYRF, RBM4, FAM13B, SCUBE2, HOXC6, RNF130, STK38, FBXW12,
POLR2D, LRRC8D, EIF4G1, PTS, CXCL8, FADS3, WSB1, MLXIP, LRRFIP1, BPIFA1, RAB11FIP1, CST1, APOB, TNFRSF10B, BRD4, TMEM70, CARHSP1, APOC1, JUN, COL11A1, SHB, AZGP1, SEPHS2, FGFR1, ANO1,
PHACTR2, CX3CR1, APOA1, OSTM1, TNFRSF12A, FGA, FBXW7, NVL, ACTN1, CELF1, PRKCB, TSC22D2, MFSD1, ABAT, EHHADH, CDV3, ZNF721, LTB, SLCO3A1, CD55, IPO7, EIF5B, HAL, SLC12A8, RARRES2,
TBC1D9B, TPP1, ABHD2, HOXB6, TNFSF4, INSR, BEX1, TMED5, PRSS23, ZNF562, GLIPR1, SCNN1A, ARID4A, ZFPM2, IL6ST, MGAT4B, NPIPB3, SLC31A2, SLC35D2, ZNF271P, ASS1, DNAJA1, ZNF611, MAPKAPK2, INHBE,
OSBPL10, NAA15, ADGRE5, ADGRG2, ETFB, CCR2, VTN, LEF1, FAM169A, PKD1P1, BID, LYN, ARHGEF18, CEBPB, TYMS, CCND3, MOXD1, TES, ZNF83, ANXA9, NUAK1, ALB, SFPQ, HOMER3, ESF1,
UFM1, NMU, PMAIP1, DIPK1A, AHSG, BTG2, SGK1, SAA4, PIEZO1, ZNF44, DNMT1, KDM6B, LPAR2, CIRBP, HSPH1, SPATA20, GNAO1, ZNF117, ZYX, LRP8, STK39, ACADVL, CREB1, ERGIC2, ASGR2,
ZNF12, NTM, CSNK1A1, SLC19A2, WBP4, SPP1, KLF6, ZNF665, RUNX1, LRRC41, DDX21, ALAS1, AKAP8, LIF, ENPP1, MOB4, RAMP1, AOX1, TXNIP, PRRC2C, AMOTL2, TFF3, VPS13C, VPS4B, RAB14

Link: https://ncbi.nlm.nih.gov/gene/1564
